Gene set: MGS1023 Murine C2C12 myotube 24h diff v 0h diff GSE16992
Species: Mus musculus
Database: Enrichr library SysMyo Muscle Gene Sets
Study: GSE16992
Set type: genes differentially expressed in disease samples or models against controls
Resource: http://sys-myo.rhcloud.com/

Up-regulated or higher (183):
Ccdc162, DUSP13, Pde2a, Tnni2, Psat1, BC051019, Apobec2, Ctrb1, Itga6, Tead4, Actn3, Myh3, Trim63, Tnni1, Ablim3, Pdlim3, Cbfa2t3, Cryab, Erbb3, Ehd4, Mybph, Baiap2l1, Herpud1, Atp2a2, Tnnt2,
Bysl, Ppfia4, Pgam2, Vamp5, Agmat, Nrap, Cemip, 2310043M15Rik, Srl, Sgcg, Smpx, Nmrk2, Fgf21, Traf4, Chchd10, Gm11451, 2310043L19Rik, Iffo1, Arpp21, Mmp15, Dok7, Nuak1, Cavin4, Inppl1, Tmod1,
Ankrd2, Patj, Chrng, Mboat2, Nhp2, Prkag3, Ctxn3, Neb, Ccn5, Itga7, Cyc1, Ccn3, Slc2a6, Tubb6, Myom2, Hsd11b1, Gadd45b, Cox8b, Prag1, Myoz2, Tmem38a, Egln3, Styxl2, Rgma, Mb,
Ndrg4, Dtx4, Sap30, Hrc, Tmem182, Rrad, Adgrg1, Mylk4, Lmod2, Acta1, Myl4, Plaat3, Dbndd1, Tnnc2, Tnnt3, Hacd1, Scn5a, E2f2, Scx, Klhl30, Dhrs7c, Cap2, Unc45b, Fgfbp1, C1qtnf3,
Hspb3, Adamts5, Myh7, Art1, Chrnd, Atp1a1, Dhx32, Fst, Mymx, Ckm, Gprc5c, Csrp3, Smim5, Adss1, Smyd1, Marchf11, Lmod3, Ccdc134, Casq2, Tnnt1, Adamtsl2, Popdc2, Aif1l, Otog, Plpp7,
Spg21, Fn3k, Rab40b, Aamdc, Cacna1s, Mss51, Cdkn1c, Noct, Galnt6, Chrna1, Afap1l1, Chrnb1, Slc24a3, Gpt2, Trim54, Acsl6, Mymk, AI464131, Svbp, Mest, Klhl40, Klhl41, Actn2, Mttp, Rap1gap2,
Tnnc1, Grtp1, Dag1, Dbh, Cav3, Pgm5, Tm6sf1, Hjv, Cox6a2, Tceal7, Itgb1bp2, Myh1, Kif26b, Tmem38b, Gm17455, Mllt11, A930003A15Rik, Tuba4a, Tas1r1, Sema3g, Srpk3, Reep1, Abhd1, Eno3, Aimp2,
Atp2a1, Scrib, Mfsd2a, Pkia, Dusp3, Synpo2l, Smim22, Tbc1d8
